Organism: Homo sapiens
Source: Harmonizome dataset Tahoe Therapeutics Tahoe 100M Perturbation Atlas
Set type: drug perturbation
Association: gene-drug perturbation associations by differential expression of gene following drug perturbation
Measurement: gene expression by RNA-seq

Increased expression (100):
SLC12A2, GPHN, HSP90B1, RPS6, GOLGA4, SRRM2, RNF145, MUC6, VEGFA, PABPC1, MDM2, RNF43, GFPT1, EIF1, FTH1, ANKRD11, FAM13A, TNFRSF10B, HNRNPA1, PTEN, CALR, EEF2, CEMIP2, MLEC, ITPR2,
SETD5, RBPJ, MED13L, RPS19, OGA, ZFAND3, PNISR, TXNIP, PRRC2C, LUC7L3, HSPA5, NPM1, HSPA9, GARS1, P4HA1, NEBL, TRIM2, CD46, TAF15, HSP90AB1, ESRP1, NCOR1, DNM2, MYO10, MON2,
GPCPD1, KMT2E, RPL23, ZNF292, PTMA, AKAP9, RBM39, PCCA, P4HB, PCM1, WAC, PCBP2, AGAP1, TGFBR2, SLC7A11, LGR4, HSPD1, FNBP1L, PIGR, IARS1, SREK1, PDIA3, ETS2, PDIA4, PCDHB16,
BTBD9, SREBF2, ITGA6, RAB3GAP1, EPHB2, EIF4B, DSCAM, COPA, USP3, PAN3, TNKS, HELZ, S100P, CTBP2, FOXJ3, RPLP2, DHX15, RPL36, RBCK1, RPL11, DERA, MATR3, EEF1A1, SEL1L, COG5

Decreased expression (100):
ATP1B1, CD55, NPSR1, VCL, ANTXR2, HSP90AA1, ANXA2, TPT1, MYO1E, LAMA4, ONECUT3, TPM4, GRIN2B, GREB1L, NALF1, PSD3, ASPH, PITPNC1, SLC35F3, PDLIM5, EXT1, ITGA2, ALCAM, FLNB, AHNAK,
KRT18, IER3, SERPINB1, PTPRK, CYP3A5, DCBLD2, KLF6, MBNL1, LDHA, USP53, KRT19, SLCO1B3-SLCO1B7, NAB1, EGFR, MACF1, PTPRB, ACTG1, GPRC5A, FERMT1, EZR, PPP3CA, RNF217, F3, EMP1, SLC5A3,
S100A6, CCND1, B4GALNT3, PALLD, KLF5, DDX5, MAML3, GMDS, ITGB1, RCOR1, TFF1, PCDH9, RPS24, ANXA3, LMO7, MYOF, LAMC2, SOX4, S100A10, CEACAM5, MUC17, MYH14, SLC20A2, ERRFI1, LRCH1,
SH3D19, ACTN4, MARCHF3, LAMB3, CADPS, POF1B, PATJ, PHLDA1, EHBP1, ITPRID2, FRMD5, LPP, ST3GAL1, IGFL2, MAML2, CLOCK, GBE1, SERPINE2, EGR1, GLS2, RIGI, ZSWIM6, EFNB2, SLC2A1, IFRD1

Set: Cabozantinib (S-malate)_LS 180
Cabozantinib (S-malate) perturbation in LS 180 cell line (Tahoe Therapeutics)
